Organism: Homo sapiens
Source: Enrichr library L1000 Kinase and GPCR Perturbations
Set type: genes differentially expressed after knockdown, knockout, mutation or overexpression of the named gene
Resource: https://clue.io/

Up-regulated or higher (300):
DRD2, SH2D3C, PTPRS, DLGAP2, SLC6A2, TNKS, NHERF4, EPHA5, ADAMTS6, IFNW1, RPL10, KCNC2, AKIRIN2-AS1, CLCNKB, PDE12, PTPN21, RPS23, SSX7, NXPH4, MYL9, SYT12, CDH20, TAS2R8, DOCK5, ZNF221,
EEF1A1, FSHB, OSBPL7, SPIN2A, HAO1, CELF3, KRT38, POLRMT, SPTBN4, INE1, MAPK8IP3, MEF2D, CTDP1, OR7C2, KIDINS220, MYCNOS, RECK, RIMS2, DKFZP434A062, DCAF4, MED25, B4GALNT1, CACNA1G, FLJ11292, FAM204A,
GON4L, XPNPEP2, NUMA1, TAS2R14, SHANK1, HMX1, AQP6, MCM3AP, RPL37, RAI1, C2CD2L, RHPN1-AS1, CYP1A2, KCNK10, RAI14, FOXE3, LINC01565, PRKCQ, ITIH4, TAF1C, SARDH, AP5Z1, RPS27, FAM163A, KIF17,
TRIM15, ARVCF, G6PC2, GNA11, DOCK6, GTPBP10, DOP1A, FOXP3, DUSP26, ADAMTS12, FBXW10B, MMP24, ZNF574, KRT84, RNF185, DNAJC11, PPP5C, CLCN7, ARL4D, RUSC2, SLC9A5, TMEM127, OCLM, RPL18, INHBC,
GNB5, CCR9, NEUROD4, FLJ11710, GTPBP3, N4BP2L2-IT2, HECW1, RAP1GAP, CDK3, RSU1, BPY2, FAM131B, LIM2, HYDIN, INTS9, CRLF2, BRF1, C5AR2, ZNF280A, HNRNPR, MYEF2, LINC02249, KCNH1, NIPAL3, MYF6,
RPUSD2, ZNF446, PCNX2, PVR, FOXN1, ENGASE, KLHL1, SPPL2B, ATP2B3, SMAD6, KLK13, CDX2, DEPDC5, ZNF556, CHRND, FAM66D, LRRN2, H2BC13, ATF7, FOXH1, SLC6A7, ADAM10, CCDC82, UNC93A, B3GALT1,
PROZ, TTC38, APC2, RUNDC3A, P2RX2, SCAND2P, DSCR4, EPHB3, HR, C22orf46P, AOC4P, OR52A1, KIR2DS4, FOXA2, MEX3C, IRAG2, IGH, DKFZP434C153, REEP2, MMP27, DPYSL4, SLC22A14, KSR1, JPH2, SCN11A,
KEAP1, GPATCH4, ATP6V1D, CACNA1B, NF1, HRH4, SLC4A5, MARK4, PVT1, JAK3, ABCG4, GNB3, TMEM94, ACKR5, KRT85, MUC3A, TRHR, HRH2, SIX5, RGS6, LOC92249, PCDHA5, HRH3, HARS1, GOLGA6A,
DUSP14, P3H3, ZNF384, GCGR, SEMA4F, TBKBP1, LFNG, ACOT11, KCNJ13, MINDY2, RUNX2, HSF4, GPR176, RPS13, PLA2R1, VPS33A, DRICH1, CLEC16A, PCDH1, MYT1, LOC79015, GPR31, EXT2, RPL39, MAFK,
TEK, TLN2, RRH, CDC5L, TOP3B, SLC18A3, MAPRE3, PMFBP1, PRKACG, HTR4, EPOR, OR7E24, RPL23A, PHLDB1, P4HTM, LINC00574, CFAP410, CSN2, ADAMTSL2, RPL32, RPL41, GTF3C1, ATP6AP2, PLCB2, CDK5R1,
ZNF589, CYP2B6, SLC12A3, CCDC177, TRBC2, LRRC37BP1, PCDHB1, WSCD2, LRCH1, RLBP1, NUDT7, TFIP11, LOC284244, ZNF816, NENF, SPTLC3, RRN3P1, SEMA6C, SLC5A1, P2RY6, KIF3C, DPEP1, HNF1A, ALK, PRSS53,
UBAP2L, MAML3, ARHGAP33, NOS3, IFNA6, KCNK7, ALX3, KCNC4, ZNF287, MAST2, GAN, WRNIP1, PRDM11, SLC1A6, RNF40, ERC1, MYOG, GPLD1, MRM1, LOC100130741, HCG4B, DNAH3, INTS3, ECE2, RPL34

Down-regulated or lower (300):
ABHD8, ABI2, ABITRAM, ACOXL, ACR, ACRV1, ACSM1, ADAM5, ADAMTS8, ADAMTSL4, ADARB2, ADCK2, ADCY10, ADGRE3, ADGRF1, ADRA1D, ADRB1, ANKRD53, ANP32CP, APAF1, ARIH2, ARL3, AUNIP, B4GALT7, BARX2,
BCL7B, BMP10, BMP15, BMP3, BTC, C2CD5, C2orf68, CABP2, CACNG5, CASS4, CATSPERG, CCDC28B, CDC14A, CDH22, CDK13, CDKL5, CEP97, CINP, CLTA, COASY, COL19A1, COQ7, CRHR2, CRYBA1, CUL2,
CYLC1, CYP2U1, DDX23, DDX4, DDX54, DHX15, DMC1, DNAJB12, DNAJC16, DRD3, EDDM3A, EFNA2, EIF4EBP2, ELOA2, ELP6, EPB41L4A, ERI2, ESRRB, EWSR1, F2RL3, FAM149B1, FAM224A, FOXA1, FRMD1, GABRG3,
GABRR1, GGCX, GJA8, GK2, GLE1, GLRA1, GNAT2, GNAT3, GPR107, GPR135, GRIK3, GRK6, GRM7, GSC2, GSN-AS1, GUCA1B, H3-4, HDAC3, HLCS, HNRNPA3P1, HOXD12, HSPA8, HTR5A, HTR7, HTR7P1,
ICAM5, IFNA1, IFT56, IGHG1, IKBKB, IRGC, JPT2, KALRN, KBTBD4, KCNJ10, KDM3B, KHDC4, KIAA0586, KIF24, KLK15, KRT8P12, KRTAP5-9, LDHAL6B, LENEP, LGALS1, LGALS13, LILRA5, LILRP2, LINC01587, LMAN2,
LOC100131825, LOC81691, LPO, LSM12, LUC7L2, LY6G6E, MAGEC3, MAGIX, MBL1P, MC3R, MCHR1, MFAP3, MID2, MIR622, MIS18A, MKRN7P, MORC1, MPL, MRPS16, MTMR8, MTNR1A, MUSK, MYCBP, MYCBP2, MYH13,
MYLK3, NCKIPSD, NECTIN1, NFKBIB, NR2F6, NRF1, OR10C1, OR1A1, OR2B6, OR2H1, OR3A2, OR5I1, OR7E19P, OXT, P4HA1, PACS1, PADI4, PAPOLG, PARD3, PART1, PCDHGA1, PCSK7, PCYT1B, PDS5A, PDX1,
PFKFB4, PGP, PHEX, PHF8, PIGO, PIK3C3, PKNOX1, PLA2G2E, PLAAT2, PLCH1, PLSCR2, POLDIP3, POLQ, POU3F3, POU3F4, POU6F2, PPP2R5A, PRDM8, PRKACA, PRKCG, PRPS1L1, PRUNE1, PTPN1, PTTG2, PYGO1,
RAB40A, RAB40AL, RAD51, RASL10A, RBMXL2, RBMY2FP, RCC1L, RCVRN, RFC1, RGR, RIC8B, RIT1, RNF31, RPL30, RPL7A, RPN1, RPS10, RPS15A, RPS6, RRP7A, RS1, RXFP3, RYR2, SAR1A, SBSPON,
SCN7A, SECISBP2, SEMA3D, SEMA4A, SETD4, SFI1, SIGLEC8, SIRT5, SLC25A31, SLC25A42, SLC2A4, SLC2A8, SLC5A2, SLITRK2, SLITRK5, SMG7-AS1, SNTB2, SNX19, SPATA1, SPATA31C2, SPEF1, SPMAP2, SRR, SSBP1, ST3GAL4,
STAP2, STK10, STK3, STX17, TACR1, TAF5, TBC1D29P, TCP11, TDRD1, TFDP3, TGFB1, THAP11, THNSL1, THOC5, TIMELESS, TMEM109, TMLHE, TNNI3K, TNP2, TNPO2, TNPO3, TOM1L2, TOMM34, TRIM14, TRMO,
TRPV4, TSBP1, TSSK1B, TTC12, TUBA1B, TUBA3C, TUBA3D, TUBB7P, ULK4, UPK3A, VPS53, WDCP, XCR1, XPA, YBX2, YME1L1, ZBTB14, ZCCHC4, ZNF197, ZNF257, ZNF3, ZNF343, ZNF385D, ZNF41, ZNF440

Gene list: IKBKB knockdown 96h A375
